LJP005 HT29 24H-pelitinib-1.11
Homo sapiens, Enrichr library LINCS L1000 Chem Pert

Set type: genes differentially expressed after treatment with a drug or compound
Resource: https://clue.io/

Up-regulated or higher (39):
- AARS1 (alanyl-tRNA synthetase 1)
- ANK3 (ankyrin 3)
- ANXA5 (annexin A5)
- ASNS (asparagine synthetase (glutamine-hydrolyzing))
- ATF4 (activating transcription factor 4)
- CBS (cystathionine beta-synthase)
- CCDC92 (coiled-coil domain containing 92)
- CHAC1 (ChaC glutathione specific gamma-glutamylcyclotransferase 1)
- CLIC4 (CLIC family member 4)
- CYP1B1 (cytochrome P450 family 1 subfamily B member 1)
- DDIT3 (DNA damage inducible transcript 3)
- DDIT4 (DNA damage inducible transcript 4)
- DNAJC15 (DnaJ heat shock protein family (Hsp40) member C15)
- EIF4EBP1 (eukaryotic translation initiation factor 4E binding protein 1)
- EMX2 (empty spiracles homeobox 2)
- GARS1 (glycyl-tRNA synthetase 1)
- HLA-DQA1 (major histocompatibility complex, class II, DQ alpha 1)
- MAB21L2 (mab-21 like 2)
- MARS1 (methionyl-tRNA synthetase 1)
- MME (membrane metalloendopeptidase)
- MTHFD2 (methylenetetrahydrofolate dehydrogenase (NADP+ dependent) 2, methenyltetrahydrofolate cyclohydrolase)
- NFATC3 (nuclear factor of activated T cells 3)
- PCK2 (phosphoenolpyruvate carboxykinase 2, mitochondrial)
- PFN2 (profilin 2)
- PHGDH (phosphoglycerate dehydrogenase)
- PHLDA1 (pleckstrin homology like domain family A member 1)
- PSAT1 (phosphoserine aminotransferase 1)
- PSPH (phosphoserine phosphatase)
- RNASE6 (ribonuclease A family member 6)
- RPS4Y1 (ribosomal protein S4 Y-linked 1)
- SEL1L3 (SEL1L family member 3)
- SHMT2 (serine hydroxymethyltransferase 2)
- SLC1A1 (solute carrier family 1 member 1)
- SLC2A10 (solute carrier family 2 member 10)
- SLC7A5 (solute carrier family 7 member 5)
- TMEM47 (transmembrane protein 47)
- TSC22D3 (TSC22 domain family member 3)
- XPOT (exportin for tRNA)
- YARS1 (tyrosyl-tRNA synthetase 1)

Down-regulated or lower (26):
- IDI1 (isopentenyl-diphosphate delta isomerase 1)
- MSH6 (mutS homolog 6)
- INSIG1 (insulin induced gene 1)
- PI3 (peptidase inhibitor 3)
- HOPX (HOP homeobox)
- FBLN1 (fibulin 1)
- AREG (amphiregulin)
- DUSP1 (dual specificity phosphatase 1)
- NDRG1 (N-myc downstream regulated 1)
- CTNNAL1 (catenin alpha like 1)
- RGS2 (regulator of G protein signaling 2)
- MRPS2 (mitochondrial ribosomal protein S2)
- MATN2 (matrilin 2)
- SQLE (squalene epoxidase)
- LAPTM4B (lysosomal protein transmembrane 4 beta)
- CD200 (CD200 molecule)
- CKB (creatine kinase B)
- AEBP1 (AE binding protein 1)
- LOXL1 (lysyl oxidase like 1)
- SPARCL1 (SPARC like 1)
- MYB (MYB proto-oncogene, transcription factor)
- SPON1 (spondin 1)
- CD24 (CD24 molecule)
- FASTKD5 (FASTK mitochondrial RNA regulator 5)
- NBL1 (NBL1, DAN family BMP antagonist)
- SPRR1A (small proline rich protein 1A)
